BRD-K03816923_-666_MCF7_24.0_h_10.0_um
Homo sapiens, Harmonizome dataset LINCS L1000 CMAP Signatures of Differentially Expressed Genes for Small Molecules

Set type: small molecule perturbation
Association: gene-small molecule associations by differential expression of gene following small molecule perturbation
Measurement: gene expression by L1000 assay

Increased expression (147):
1060P11.3, A2M, ADAM9, ADM, AMIGO2, ANXA1, AREG, ARG2, ARHGEF2, ARNT2, ASNS, ASS1, ATF3, ATF4, BTG1, BTG2, CAST, CBS, CD163, CD24, CD40, CD44, CD55, CDKN1A, CHAC1,
CHN2, CHST15, COLEC12, CPE, CRABP2, CREB3L2, CTNND1, CTSK, CTSL, CXCL10, CXCL11, CXCL9, DDIT3, DDIT4, DEPP1, DIPK1A, DNAJB9, DUSP4, DUSP5, ECM1, EFNA1, EPAS1, EPHX1, ETS2, FCGR2B,
FILIP1L, FN1, FTH1, GADD45A, GARS1, GATAD1, GDF15, GFPT1, GPNMB, GTPBP2, HERPUD1, HES1, HLA-DQA1, HMOX1, HSPA6, IER5, IFRD1, IL13RA1, JAG1, JUN, KDR, KLK10, KLK6, KRT20, KRT23,
LCN2, LY96, MAFF, MAP1LC3B, MSLN, MUC16, MYO1D, NFIL3, NFKBIA, NPTX2, NT5E, NUPR1, NVL, NXN, PCSK1, PECAM1, PEG3, PELI1, PLA2G4A, PLEKHM1, PPP1R15A, PRUNE2, PSAP, PTPRO, QPCT,
RAI14, RGCC, RGS5, RNASE1, RNASE6, RND3, S100A8, S100P, SARS1, SAT1, SCGB2A1, SDC4, SERINC5, SHMT2, SLC38A1, SLC7A11, SLC7A5, SLC7A7, SPON2, SQSTM1, SST, ST18, ST6GALNAC5, TDO2, TENT4A,
TES, TGFA, THBS2, TNFRSF17, TRD, TRDV3, TRIB1, TRIB3, TXNRD1, UPP1, VAT1, VEGFA, WARS1, WDR45, WIPI1, WSB1, XIST, YPEL5, ZBED2, ZFAND5, ZFP36, ZNF91

Decreased expression (153):
CHPT1, ATAD2, VRK1, FEN1, TNC, CA12, MYBL2, NCAPD3, AGR2, KDM5D, CTSC, BLM, CTR9, MKI67, PLK1, ABCC6, SNRNP25, SORD, KIF20A, MINDY1, UBL3, ID2, SPTBN1, PIK3R4, CCNA2,
SUV39H1, ANP32E, BRCA1, NHERF1, DHFR, B3GNT1, NAT1, RFC5, PTDSS1, NPY, SHCBP1, MCM3, NR2F2, SKP2, RPS4Y1, TCN1, STMN1, HPGD, GHR, TUBB4B, POLA2, CDCA4, MYCBP, TSPAN8, RPA3,
SMC2, MAD2L1, SPDEF, BUB1, MYBPC1, CDC45, KANK2, TMEM14A, CHRDL1, POLE2, CEP55, FABP5, TMPO, CDH2, RBP1, ECI2, CDC25A, NUP98, TUBB, EIF5A, POLR2L, NDRG2, ASF1B, NFIB, UBE2S,
SERHL2, LIG1, AKAP7, PCLAF, ASPM, TSPAN13, AURKB, CDK2, SPDL1, PHB1, TFDP1, ZWINT, TRIP13, SCP2, RRM2, TMEM109, DTL, ENDOD1, KIF18B, DLGAP5, SKP1, TRH, SLC27A2, CCNF, PTTG1,
LMNB1, FANCI, DDX3Y, MCM4, BCL2, AURKA, MRPL16, UBE2C, KIF2C, SLC4A4, ARL6IP1, PPIF, KIF14, H2AX, MCM5, TOP2A, UBR7, DCK, FOLR1, CENPA, ICMT, MCM10, PIK3R1, TACC3, CDK6,
TPX2, CENPF, HK1, TTK, EVL, QDPR, TMEM164, HS3ST1, GINS2, BIRC5, RACGAP1, RRM1, GSTM3, PRKCA, CDK1, CDKN2C, PSRC1, PCNA, NCAPH, LGR4, GSTA4, CXCL14, HOXC6, DNAJC9, PRC1,
FOXM1, SRSF6, TYMS
